# CC-01-ER18_1uM

Organism: Homo sapiens
Source: Harmonizome dataset NIBR DRUG-seq U2OS MoA Box Gene Expression Profiles
Set type: drug perturbation
Association: gene-drug perturbation associations by differential expression of gene following drug perturbation
Measurement: gene expression by RNA-seq

Dose=1uM, Pirodomast (Novartis, 54680204)

Increased expression (8):
- PPDPF (pancreatic progenitor cell differentiation and proliferation factor)
- C6orf58 (chromosome 6 open reading frame 58)
- SOHLH1 (spermatogenesis and oogenesis specific basic helix-loop-helix 1)
- RACK1 (receptor for activated C kinase 1)
- CTSD (cathepsin D)
- JUND (JunD proto-oncogene, AP-1 transcription factor subunit)
- EEF1A2 (eukaryotic translation elongation factor 1 alpha 2)
- LAS1L (LAS1 like ribosome biogenesis factor)

Decreased expression (18):
- JPT1 (Jupiter microtubule associated homolog 1)
- NME1 (NME/NM23 nucleoside diphosphate kinase 1)
- UBL5 (ubiquitin like 5)
- PARP6 (poly(ADP-ribose) polymerase family member 6)
- MZT2B (mitotic spindle organizing protein 2B)
- PSMB2 (proteasome 20S subunit beta 2)
- ARAF (A-Raf proto-oncogene, serine/threonine kinase)
- MSH2 (mutS homolog 2)
- S100A9 (S100 calcium binding protein A9)
- TLNRD1 (talin rod domain containing 1)
- FAU (FAU ubiquitin like and ribosomal protein S30 fusion)
- DDTL (D-dopachrome tautomerase like)
- ETHE1 (ETHE1 persulfide dioxygenase)
- S100A6 (S100 calcium binding protein A6)
- ACP2 (acid phosphatase 2, lysosomal)
- TUBA1B (tubulin alpha 1b)
- SERF2 (small EDRK-rich factor 2)
- LSM2 (LSM2 homolog, U6 small nuclear RNA and mRNA degradation associated)

Link: https://pubchem.ncbi.nlm.nih.gov/compound/54680204
